# CPC006 WSUDLCL2 6H-BRD-K15563106-177.6

Organism: Homo sapiens
Source: Enrichr library LINCS L1000 Chem Pert
Set type: genes differentially expressed after treatment with a drug or compound
Resource: https://clue.io/

Up-regulated or higher (73):
- ADAMTS7 (ADAM metallopeptidase with thrombospondin type 1 motif 7)
- AFP (alpha fetoprotein)
- AGRN (agrin)
- AKAP9 (A-kinase anchoring protein 9)
- ALG8 (ALG8 alpha-1,3-glucosyltransferase)
- ANGPT2 (angiopoietin 2)
- ANKRA2 (ankyrin repeat family A member 2)
- APBA1 (amyloid beta precursor protein binding family A member 1)
- APBB2 (amyloid beta precursor protein binding family B member 2)
- APMAP (adipocyte plasma membrane associated protein)
- BICD1 (BICD cargo adaptor 1)
- BRD3OS (BRD3 opposite strand)
- CACNA1I (calcium voltage-gated channel subunit alpha1 I)
- CCND2 (cyclin D2)
- CDC14B (cell division cycle 14B)
- CDC27 (cell division cycle 27)
- CDK16 (cyclin dependent kinase 16)
- CLPP (caseinolytic mitochondrial matrix peptidase proteolytic subunit)
- CNMD (chondromodulin)
- CRYZ (crystallin zeta)
- DCAF11 (DDB1 and CUL4 associated factor 11)
- DPF2 (double PHD fingers 2)
- EI24 (EI24 autophagy associated transmembrane protein)
- EIF1AX (eukaryotic translation initiation factor 1A X-linked)
- ENPP1 (ectonucleotide pyrophosphatase/phosphodiesterase 1)
- EPS8 (EGFR pathway substrate 8, signaling adaptor)
- FGA (fibrinogen alpha chain)
- FSD1 (fibronectin type III and SPRY domain containing 1)
- GGCX (gamma-glutamyl carboxylase)
- GTF2E2 (general transcription factor IIE subunit 2)
- GYG2 (glycogenin 2)
- HACD3 (3-hydroxyacyl-CoA dehydratase 3)
- HLA-DRA (major histocompatibility complex, class II, DR alpha)
- HUNK (hormonally up-regulated Neu-associated kinase)
- HUS1 (HUS1 checkpoint clamp component)
- IDH3A (isocitrate dehydrogenase (NAD(+)) 3 catalytic subunit alpha)
- IL16 (interleukin 16)
- INSRR (insulin receptor related receptor)
- ITGA2B (integrin subunit alpha 2b)
- ITGB3 (integrin subunit beta 3)
- JPT2 (Jupiter microtubule associated homolog 2)
- KAZN (kazrin, periplakin interacting protein)
- KRT14 (keratin 14)
- MELK (maternal embryonic leucine zipper kinase)
- MSX1 (msh homeobox 1)
- NPAS2 (neuronal PAS domain protein 2)
- NPBWR2 (neuropeptides B and W receptor 2)
- NPM1 (nucleophosmin 1)
- NPR2 (natriuretic peptide receptor 2)
- NR0B1 (nuclear receptor subfamily 0 group B member 1)
- NR0B2 (nuclear receptor subfamily 0 group B member 2)
- NR2F6 (nuclear receptor subfamily 2 group F member 6)
- OGDH (oxoglutarate dehydrogenase)
- P2RY14 (purinergic receptor P2Y14)
- P2RY2 (purinergic receptor P2Y2)
- PDE4DIP (phosphodiesterase 4D interacting protein)
- PMP22 (peripheral myelin protein 22)
- PODNL1 (podocan like 1)
- PTPRF (protein tyrosine phosphatase receptor type F)
- PTPRJ (protein tyrosine phosphatase receptor type J)
- RAD51B (RAD51 paralog B)
- RBCK1 (RANBP2-type and C3HC4-type zinc finger containing 1)
- RFC5 (replication factor C subunit 5)
- RHOV (ras homolog family member V)
- SEC23A (SEC23 homolog A, COPII component)
- SHTN1 (shootin 1)
- SPAG1 (sperm associated antigen 1)
- TAFAZZIN (tafazzin, phospholipid-lysophospholipid transacylase)
- TMEM230 (transmembrane protein 230)
- TNFAIP8 (TNF alpha induced protein 8)
- XPO7 (exportin 7)
- ZNF10 (zinc finger protein 10)
- ZNF821 (zinc finger protein 821)

Down-regulated or lower (50):
- ABCC3 (ATP binding cassette subfamily C member 3)
- ABLIM1 (actin binding LIM protein 1)
- ACAT1 (acetyl-CoA acetyltransferase 1)
- ADAMTS2 (ADAM metallopeptidase with thrombospondin type 1 motif 2)
- AGGF1 (angiogenic factor with G-patch and FHA domains 1)
- APOOL (apolipoprotein O like)
- ATP2A3 (ATPase sarcoplasmic/endoplasmic reticulum Ca2+ transporting 3)
- ATXN7L1 (ataxin 7 like 1)
- BABAM2 (BRISC and BRCA1 A complex member 2)
- BICRA (BRD4 interacting chromatin remodeling complex associated protein)
- BMP7 (bone morphogenetic protein 7)
- CACNB1 (calcium voltage-gated channel auxiliary subunit beta 1)
- CADM4 (cell adhesion molecule 4)
- CALML4 (calmodulin like 4)
- CASKIN2 (CASK interacting protein 2)
- CASP6 (caspase 6)
- CCDC144A (coiled-coil domain containing 144A)
- CCL11 (C-C motif chemokine ligand 11)
- COG7 (component of oligomeric golgi complex 7)
- DDX10 (DEAD-box helicase 10)
- DIAPH1 (diaphanous related formin 1)
- DNAH9 (dynein axonemal heavy chain 9)
- EED (embryonic ectoderm development)
- EFCAB14 (EF-hand calcium binding domain 14)
- EGFR (epidermal growth factor receptor)
- FCAR (Fc alpha receptor)
- FLOT1 (flotillin 1)
- FMO2 (flavin containing dimethylaniline monoxygenase 2)
- G3BP1 (G3BP stress granule assembly factor 1)
- GAL (galanin and GMAP prepropeptide)
- GAPDH (glyceraldehyde-3-phosphate dehydrogenase)
- GPR88 (G protein-coupled receptor 88)
- HDAC6 (histone deacetylase 6)
- HELLS (helicase, lymphoid specific)
- HELZ (helicase with zinc finger)
- INPP1 (inositol polyphosphate-1-phosphatase)
- ITIH4 (inter-alpha-trypsin inhibitor heavy chain 4)
- JADE2 (jade family PHD finger 2)
- LPGAT1 (lysophosphatidylglycerol acyltransferase 1)
- NIPSNAP1 (nipsnap homolog 1)
- NPEPL1 (aminopeptidase like 1)
- NRBP1 (nuclear receptor binding protein 1)
- NSUN5P1 (NSUN5 pseudogene 1)
- PC (pyruvate carboxylase)
- PCM1 (pericentriolar material 1)
- PLS1 (plastin 1)
- S100A13 (S100 calcium binding protein A13)
- SMNDC1 (survival motor neuron domain containing 1)
- TFDP1 (transcription factor Dp-1)
- ZNF451 (zinc finger protein 451)
